Set: LJP006 A375 24H-radicicol-0.12
Species: Homo sapiens
Database: Enrichr library LINCS L1000 Chem Pert
Set type: genes differentially expressed after treatment with a drug or compound
Resource: https://clue.io/

Up-regulated or higher (40):
ACTA2, ADA, AP1S1, ASS1, BAG2, BAX, BEX3, CCNG1, CD163, CDKN1A, DDB2, EIF5A, FAS, FDXR, GDF15, GDPD5, GJA1, GRB7, HERC5, HIRA, HP, HSPB8, IFITM2, MDM2, NXN,
ODC1, P3H2, PRKAR2B, PSMB8, PTGDS, RPS27L, SESN1, SLC12A7, SLC25A14, TCEA2, TIGAR, TNFRSF10B, TRIAP1, TRIM22, ZMAT3

Down-regulated or lower (78):
- MLLT11 (MLLT11 transcription factor 7 cofactor)
- FABP7 (fatty acid binding protein 7)
- MECOM (MDS1 and EVI1 complex locus)
- GSTP1 (glutathione S-transferase pi 1)
- MMP1 (matrix metallopeptidase 1)
- CD55 (CD55 molecule (Cromer blood group))
- TLR4 (toll like receptor 4)
- NPTX1 (neuronal pentraxin 1)
- TNFRSF21 (TNF receptor superfamily member 21)
- PHLDA1 (pleckstrin homology like domain family A member 1)
- USP6NL (USP6 N-terminal like)
- L1CAM (L1 cell adhesion molecule)
- GALNT6 (polypeptide N-acetylgalactosaminyltransferase 6)
- TFF1 (trefoil factor 1)
- PLAT (plasminogen activator, tissue type)
- LRRC15 (leucine rich repeat containing 15)
- TIPARP (TCDD inducible poly(ADP-ribose) polymerase)
- NRP1 (neuropilin 1)
- ANO1 (anoctamin 1)
- MIA (MIA SH3 domain containing)
- DUSP4 (dual specificity phosphatase 4)
- CD74 (CD74 molecule)
- LGALS3 (galectin 3)
- CD9 (CD9 molecule)
- OSBPL10 (oxysterol binding protein like 10)
- COL9A3 (collagen type IX alpha 3 chain)
- IGKV4-1 (immunoglobulin kappa variable 4-1)
- SFRP1 (secreted frizzled related protein 1)
- PPARG (peroxisome proliferator activated receptor gamma)
- RPL37A (ribosomal protein L37a)
- HOPX (HOP homeobox)
- BMP2 (bone morphogenetic protein 2)
- KRT17 (keratin 17)
- BAMBI (BMP and activin membrane bound inhibitor)
- ZFP36L1 (ZFP36 like 1 zinc finger CCCH-type)
- CEMIP2 (cell migration inducing hyaluronidase 2)
- LGR4 (leucine rich repeat containing G protein-coupled receptor 4)
- KCNN4 (potassium calcium-activated channel subfamily N member 4)
- H1-0 (H1.0 linker histone)
- JAG1 (jagged canonical Notch ligand 1)
- RFTN1 (raftlin, lipid raft linker 1)
- IGHD (immunoglobulin heavy constant delta)
- IGF1R (insulin like growth factor 1 receptor)
- INHBA (inhibin subunit beta A)
- TRIB2 (tribbles pseudokinase 2)
- KLK11 (kallikrein related peptidase 11)
- POSTN (periostin)
- LEF1 (lymphoid enhancer binding factor 1)
- CXCL14 (C-X-C motif chemokine ligand 14)
- HLA-DMA (major histocompatibility complex, class II, DM alpha)
- ERBB3 (erb-b2 receptor tyrosine kinase 3)
- IER3 (immediate early response 3)
- ADGRG1 (adhesion G protein-coupled receptor G1)
- HLA-DRB1 (major histocompatibility complex, class II, DR beta 1)
- TM4SF1 (transmembrane 4 L six family member 1)
- HLA-DPA1 (major histocompatibility complex, class II, DP alpha 1)
- IGFBP5 (insulin like growth factor binding protein 5)
- EFNB2 (ephrin B2)
- KRT14 (keratin 14)
- TIMP3 (TIMP metallopeptidase inhibitor 3)
- IRS2 (insulin receptor substrate 2)
- TXNIP (thioredoxin interacting protein)
- MOK (MOK protein kinase)
- HLA-DRA (major histocompatibility complex, class II, DR alpha)
- SPOCK1 (SPARC (osteonectin), cwcv and kazal like domains proteoglycan 1)
- GAS7 (growth arrest specific 7)
- MFSD12 (major facilitator superfamily domain containing 12)
- ABHD2 (abhydrolase domain containing 2, acylglycerol lipase)
- KRT6B (keratin 6B)
- FXYD3 (FXYD domain containing ion transport regulator 3)
- IGFBP3 (insulin like growth factor binding protein 3)
- EREG (epiregulin)
- POU2AF1 (POU class 2 homeobox associating factor 1)
- TGFBR2 (transforming growth factor beta receptor 2)
- IGFBP7 (insulin like growth factor binding protein 7)
- HLA-DPB1 (major histocompatibility complex, class II, DP beta 1)
- EMP1 (epithelial membrane protein 1)
- HMG20B (high mobility group 20B)
